CPC017 A549 24H-fluticasone propionate-10.0
Homo sapiens, Enrichr library LINCS L1000 Chem Pert

Set type: genes differentially expressed after treatment with a drug or compound
Resource: https://clue.io/

Up-regulated or higher (75):
- ABHD2 (abhydrolase domain containing 2, acylglycerol lipase)
- ADAP1 (ArfGAP with dual PH domains 1)
- ADGRG1 (adhesion G protein-coupled receptor G1)
- ADRA1A (adrenoceptor alpha 1A)
- ADSL (adenylosuccinate lyase)
- ALDH9A1 (aldehyde dehydrogenase 9 family member A1)
- ALDOA (aldolase, fructose-bisphosphate A)
- AMT (aminomethyltransferase)
- AMZ2 (archaelysin family metallopeptidase 2)
- APOBEC3A (apolipoprotein B mRNA editing enzyme catalytic subunit 3A)
- APOBEC3B (apolipoprotein B mRNA editing enzyme catalytic subunit 3B)
- ARFIP1 (ARF interacting protein 1)
- ARPC2 (actin related protein 2/3 complex subunit 2)
- ARSD (arylsulfatase D)
- ATG9A (autophagy related 9A)
- ATP5PF (ATP synthase peripheral stalk subunit F6)
- ATP6V0E1 (ATPase H+ transporting V0 subunit e1)
- ATRX (ATRX chromatin remodeler)
- ATXN10 (ataxin 10)
- BCL6 (BCL6 transcription repressor)
- BUB1 (BUB1 mitotic checkpoint serine/threonine kinase)
- C11orf71 (chromosome 11 open reading frame 71)
- CASP1 (caspase 1)
- CASP6 (caspase 6)
- CCDC144A (coiled-coil domain containing 144A)
- CD58 (CD58 molecule)
- CREB3L1 (cAMP responsive element binding protein 3 like 1)
- CREBBP (CREB binding lysine acetyltransferase)
- CSHL1 (chorionic somatomammotropin hormone like 1)
- DNASE2 (deoxyribonuclease 2, lysosomal)
- DPH2 (diphthamide biosynthesis 2)
- DYRK1B (dual specificity tyrosine phosphorylation regulated kinase 1B)
- EHD1 (EH domain containing 1)
- ETF1 (eukaryotic translation termination factor 1)
- FGF14 (fibroblast growth factor 14)
- GTF2H2B (general transcription factor IIH subunit 2B (pseudogene))
- IFNA2 (interferon alpha 2)
- IFT81 (intraflagellar transport 81)
- IGFBP1 (insulin like growth factor binding protein 1)
- IKZF1 (IKAROS family zinc finger 1)
- IL16 (interleukin 16)
- KCNQ1 (potassium voltage-gated channel subfamily Q member 1)
- LGI1 (leucine rich glioma inactivated 1)
- LIMCH1 (LIM and calponin homology domains 1)
- MOG (myelin oligodendrocyte glycoprotein)
- NIPSNAP1 (nipsnap homolog 1)
- NOL3 (nucleolar protein 3)
- NPEPL1 (aminopeptidase like 1)
- NPRL3 (NPR3 like, GATOR1 complex subunit)
- NTRK2 (neurotrophic receptor tyrosine kinase 2)
- NUDT21 (nudix hydrolase 21)
- P2RY13 (purinergic receptor P2Y13)
- PGM5 (phosphoglucomutase 5)
- PKLR (pyruvate kinase L/R)
- PLS1 (plastin 1)
- PLXND1 (plexin D1)
- PRCP (prolylcarboxypeptidase)
- PREPL (prolyl endopeptidase like)
- RASGRF1 (Ras protein specific guanine nucleotide releasing factor 1)
- REEP4 (receptor accessory protein 4)
- RETREG2 (reticulophagy regulator family member 2)
- SORBS3 (sorbin and SH3 domain containing 3)
- SOS2 (SOS Ras/Rho guanine nucleotide exchange factor 2)
- STAMBP (STAM binding protein)
- TBC1D1 (TBC1 domain family member 1)
- TCF12 (transcription factor 12)
- TIPARP (TCDD inducible poly(ADP-ribose) polymerase)
- TRIM13 (tripartite motif containing 13)
- TRPM3 (transient receptor potential cation channel subfamily M member 3)
- USP14 (ubiquitin specific peptidase 14)
- WNT7A (Wnt family member 7A)
- WSB2 (WD repeat and SOCS box containing 2)
- ZNF451 (zinc finger protein 451)
- ZNF813 (zinc finger protein 813)
- ZWILCH (zwilch kinetochore protein)

Down-regulated or lower (47):
ADI1 AKT1 ALX3 AOAH ASAH1 ASB1 ATP6V1D BTN2A2 C6orf62 CACNA1I CAMK2G CARMIL1 CDC16 CDKL5 CDKN2D COX7A2 CPNE6 CRK CYP3A43 DDR1 DHDDS EED FAM149B1 FDFT1 FGF18
FOLH1 FUBP1 GABRP GDPD5 GNPDA1 GUCY1A2 GYS1 KIF14 MELK NOS3 NR1H2 OXCT1 PROS1 PSME2 RAC2 SH3BP5 SMC4 TGFBR2 TSPAN4 WASF3 ZNF83 ZNF862
